Organism: Homo sapiens
Source: Enrichr library RummaGEO DrugPerturbations 2025
Set type: genes differentially expressed after treatment with a drug or compound
Resource: https://rummageo.com/

Up-regulated or higher (888):
AACS, ABL1, ABL2, ABRAXAS2, ACAD10, ACADS, ACOD1, ACSS3, ACTL6A, ADAMTS14, ADD2, ADGRL3, ADO, ADORA1, ADSL, AEBP2, AFAP1, AGO2, AGPS, AK3, AKAP6, AKR7A2, ALDH1A1, ALMS1, AMIGO2,
AMPD3, ANGEL2, ANK3, ANKLE2, ANKRD50, ANO1, AP3B1, APBB1, APOL2, APOL3, APOL6, ARAP3, ARB2A, ARF5, ARFGEF1, ARHGAP22, ARHGEF12, ARID1A, ARID5B, ARL5A, ARL8B, ARRDC3, ARSK, ASAH2B, ASAP2,
ATF6, ATG16L1, ATG2B, ATP11C, ATP13A3, ATP9A, ATXN7L3B, AUP1, AUTS2, B4GALNT1, BAMBI, BAZ1B, BAZ2A, BIN1, BIRC6, BIVM, BMAL2, BMP1, BMS1, BNIP2, BORA, BPNT2, BRD1, BRD3, BRI3BP,
BTG1, BTN3A3, BUB3, BUD23, C1D, C1orf21, C1QTNF6, C7orf57, CAB39, CABLES2, CACNA1A, CACNB2, CADPS2, CALB1, CALM1, CALM2, CAMKK2, CAMTA1, CAP1, CAPZA2, CAV1, CAV2, CCAR1, CCDC126, CCDC50,
CCDC6, CCDC90B, CCNY, CCT2, CCT6A, CD151, CD44, CD81, CDC14A, CDC37L1, CDCA7L, CDH4, CDK1, CDK18, CELSR1, CEMIP2, CENPF, CENPO, CEP41, CEP85, CERS2, CHFR, CHI3L1, CHPF2, CHURC1,
CIBAR1, CISD1, CKAP2, CLMP, CLSTN2, CLTB, CNOT4, CNOT6L, CNOT8, COA1, COL13A1, COL16A1, COL1A2, COL4A2, COL4A6, COL6A1, COL6A2, COLGALT2, COMMD10, COMMD2, COQ10A, COQ4, COQ6, COTL1, COX7A2L,
CPAP, CPM, CPSF3, CPT2, CRCP, CREBZF, CRELD2, CSE1L, CSF1, CSTF2T, CTBP2, CTPS1, CTSS, CUBN, CUL2, CUL3, CUL4A, CUX1, CXADR, CXCR4, CYB561A3, CYB5R1, CYP51A1, DBNL, DCAF10,
DCAF5, DCLK2, DCUN1D4, DDB1, DDI2, DDR2, DDX1, DDX54, DDX55, DDX56, DEGS1, DELE1, DENND11, DERA, DGLUCY, DHDDS, DHX38, DIAPH1, DIAPH3, DIP2B, DKK1, DLX1, DNA2, DNAJC3, DNAJC5,
DNMT1, DOCK4, DOCK9, DPM1, DPP4, DPP7, DPYD, DST, DTL, DUSP6, DYNLL1, DYRK2, E2F7, ECI2, ECT2, EDEM3, EDRF1, EEA1, EEPD1, EFNB2, EGR2, EIF2B2, EIF2B4, EIF3A, EIF3D,
EIF4G1, ELL2, ELMO1, ELOVL5, ELP3, ELP4, EMSY, ENAH, ENC1, ENTPD5, EPB41L1, EPHB2, ERAP1, ERAP2, ERCC3, ERLN, ERMP1, ERRFI1, ESR2, ESRRG, ESYT1, ESYT2, ETNPPL, EWSR1, EXD2,
EXOC5, EXOSC2, EXOSC3, F2R, FAABTP, FAF2, FAM111A, FAM111B, FAM131A, FAM168B, FAM53B, FBLIM1, FBXL3, FBXO21, FBXO25, FBXO3, FBXO7, FBXW11, FLNC, FMN2, FN1, FNIP1, FOSL2, FOXD1, FOXM1,
FOXO1, FOXP1, FOXRED2, FRMD4A, FRS2, FSBP, FYCO1, FZD8, G2E3, GALC, GALNT5, GATM, GBA2, GCC1, GCC2, GCN1, GCNT4, GEMIN5, GFM2, GIGYF1, GLB1L2, GLI3, GLUL, GMFB, GMNN,
GMPPB, GNAI3, GNB1, GNB2, GNE, GNG12, GNPNAT1, GOLGA7, GPAT4, GPATCH2, GPN1, GPNMB, GPR158, GPSM1, GRAMD1B, GRIK3, GSAP, GTF2H3, GTF3C3, GTF3C4, GTPBP1, H1-0, H2AC11, H2AZ1, H2AZ2,
H2BC11, H6PD, HADHA, HARS1, HAX1, HBEGF, HDAC9, HERC3, HERC4, HEXB, HID1, HIGD2A, HINT2, HIVEP1, HJURP, HKDC1, HMGN4, HMOX1, HNRNPF, HNRNPH3, HPCAL1, HSPA2, HUNK, HYCC1, IAH1,
ICA1L, IFITM2, IFRD1, IFT122, IGF2BP3, IGFBP5, IL1RAP, ILDR2, IMP4, INPP5B, INTS6, IPO9, IRF9, IST1, ITGB1, ITPR1, ITSN2, IWS1, JADE2, JAK1, JKAMP, JMJD1C, JMJD6, JOSD1, KAT6A,
KCNQ5, KCTD17, KCTD3, KCTD7, KCTD9, KDELR2, KDM2B, KIAA1217, KIAA1328, KIF3B, KITLG, KLC1, KLF11, KLF5, KLF6, KLHL7, KMT5A, LAMC2, LAMP1, LARP1, LDHA, LDLRAP1, LEMD3, LEPROT, LLPH,
LMAN2, LMF2, LMNB2, LMO3, LNX1, LPGAT1, LRATD1, LRATD2, LRP10, LRP1B, LRRC47, LRRC8C, LRRFIP1, LRRTM3, LSM14B, LSM8, LTBP1, LUC7L2, LYST, MACO1, MACROH2A1, MAD2L1, MAFK, MAGI3, MAN1C1,
MANF, MAP3K2, MAPK8, MAPKAPK5, MASTL, MAVS, MBNL1, MBOAT2, MCAM, MCM10, MCM5, MCRS1, MCUR1, MDFIC, MDM2, MED12L, MED13L, MED4, METAP2, MGAT4B, MGAT5, MGLL, MGP, MINDY4, MLC1,
MLH3, MLLT3, MMADHC, MOGS, MON2, MPHOSPH8, MPV17, MRPS2, MRPS22, MSH6, MSI1, MSX1, MTCL2, MTDH, MTF2, MTFR1L, MTHFD1, MTMR6, MTO1, MTSS1, MTUS1, MUS81, MYBL1, MYH9, MYL6,
MYO5C, MYSM1, MYT1, MZT1, NACA, NACC2, NBAS, NCAPD2, NCAPG2, NCAPH2, NCBP1, NCEH1, NCOA1, NCOA2, NCOA3, NCOA4, NCOA5, NDUFA9, NDUFAB1, NDUFB2, NDUFB9, NDUFS1, NDUFS5, NEBL, NECTIN3,
NEDD9, NELFCD, NEMP1, NF1, NF2, NIBAN1, NIPSNAP1, NKAIN3, NLGN1, NMNAT2, NMNAT3, NOL10, NPDC1, NPRL2, NR1H3, NRBF2, NRBP1, NRCAM, NRIP1, NRP1, NSA2, NT5C3A, NT5DC3, NTS, NUCB2,
NUP107, NUP153, NUP42, NUP50, OAF, OGDHL, OGFRL1, OLFM1, OLFML3, OSBP, OSBPL8, OTUD7B, P2RX7, P2RY1, PALLD, PALS2, PANK2, PARG, PARP12, PATJ, PAWR, PBLD, PCDH1, PCDH17, PCDH20,
PCM1, PDE4B, PDHA1, PDIA6, PEA15, PEG10, PEX2, PFDN5, PFN2, PGM2L1, PHACTR1, PHC3, PHF19, PHLDA1, PHTF2, PI4K2B, PIDD1, PIKFYVE, PIM3, PIP4K2C, PIP4P1, PITRM1, PLAT, PLBD2, PLCD4,
PLCH1, PLEC, PLEKHA5, PLEKHM2, PLPP6, PLPPR5, PLXDC2, PNPLA3, POFUT2, POGLUT2, POLK, POLR2D, POM121, POMT1, POT1, POU2F1, PPP1R12A, PPP1R12B, PPP2R1B, PPP2R2A, PPP2R5E, PRDM2, PRELID3B, PREX1, PRKCI,
PRKCQ, PRPF38A, PRPF40A, PRR14L, PRRX1, PRTFDC1, PSMA5, PSMB4, PSMD1, PSMG4, PTHLH, PTMS, PTPN1, PTPN11, PTPN12, PTPRJ, PTPRN2, PTPRZ1, PURB, PYGO2, R3HDM1, RAB10, RAB21, RAB29, RAB3IP,
RALGPS2, RANBP6, RAP1A, RAP1B, RAPGEF5, RAPGEF6, RASAL2, RASSF4, RBM15, RBM19, RBM6, RBM8A, RBP7, RCC1L, RDH10, RDH11, REEP3, RFC5, RGPD1, RHBDD2, RHOA, RHOBTB1, RIC1, RILPL1, RIOK2,
RITA1, RMP64, RND3, RNF10, RNF123, RNF139, RNF180, ROCK2, RPE, RPL3, RPS6KA3, RRM1, RSRP1, RTCB, RTKN2, RTN1, RUFY2, SACK1D, SAMD5, SAR1B, SARS1, SBF1, SCAP, SCYL2, SDC1,
SDC2, SEC62, SEL1L, SELENON, SENP2, SENP5, SEPTIN10, SERPINB1, SF3B4, SFMBT2, SGMS2, SH3GLB1, SHMT2, SHTN1, SIRT1, SKP1, SLC12A9, SLC15A4, SLC16A9, SLC25A16, SLC25A46, SLC2A10, SLC30A3, SLC35A3, SLC35F2,
SLC35F6, SLC39A12, SLC39A8, SLC4A10, SLC66A1, SLC67A1, SLC75A1, SLC7A8, SLC9A1, SLCO5A1, SLIRP, SLTM, SMAP1, SMARCAL1, SMARCC1, SMARCC2, SMC1A, SMPD1, SMTN, SNIP1, SNRNP40, SNW1, SNX13, SNX18, SP4,
SPOCK1, SPOCK2, SPRING1, SPRY4, SPTLC2, SQLE, SREBF2, SREK1IP1, SRFBP1, SRRM1, SRRT, SSX2IP, STARD13, STARD4, STAU1, STEAP2, STEAP3, STIM1, STK17A, STMN3, STON2, STX17, STX2, STX3, STX6,
SUB1, SUMO2, SUN2, SURF4, SURF6, SUSD6, SWAP70, SYNE2, SYT1, TAF1B, TAF6, TALDO1, TANC1, TAOK3, TBK1, TBL1XR1, TBX15, TCEA2, TCF7L2, TCN2, TENT5A, TET1, TEX10, TFAM, TIMM23,
TLR4, TM4SF18, TM9SF1, TMCC2, TMED10, TMED4, TMED8, TMED9, TMEM109, TMEM120B, TMEM131, TMEM132A, TMEM14B, TMEM167B, TMEM201, TMEM203, TMEM233, TMEM26, TMEM50A, TMEM65, TMEM70, TMEM80, TMEM8B, TMPO, TMTC3,
TNRC6B, TNS3, TOMM22, TOMM5, TOP1, TOR1AIP1, TOR3A, TP53RK, TPD52L1, TPST1, TRIB3, TRIM33, TSHZ2, TSPAN9, TTLL1, TTLL10, TTLL12, TUBA4A, TUG1, TXNDC5, U2SURP, UBA7, UBE2F, UBE2W, UBXN4,
UCK1, UHRF2, UNC13B, UNC5D, UPP1, UQCR10, USH2A, USP1, USP30, USP38, USP40, USP47, USP53, UTP15, VAV2, VCP, VEZT, VKORC1L1, VPS72, VSIG10, VSNL1, VTA1, WASF2, WASHC2C, WDHD1,
WDR35, WDR41, WEE1, WWTR1, XPO4, YWHAH, YWHAQ, ZBTB7B, ZC3HAV1, ZCCHC17, ZDHHC17, ZDHHC20, ZDHHC21, ZFAND5, ZFHX4, ZFP36L1, ZFP62, ZFYVE21, ZHX1, ZMAT2, ZMYND8, ZNF107, ZNF16, ZNF195, ZNF22,
ZNF33A, ZNF365, ZNF37A, ZNF394, ZNF512, ZNF639, ZNF644, ZNF654, ZNF76, ZNF800, ZNF92, ZRANB3, ZWINT

Down-regulated or lower (396):
ABCF2, ACAD8, ACADVL, ACAP2, ACTG1, ACTR1A, ACTR8, ADAM22, AFDN, AFG3L2, AGAP5, AK1, ALCAM, ALDH18A1, ANKRD12, ANKRD17, AP3M1, AQP4, ARF4, ARHGAP12, ARHGAP35, ARHGDIA, ARHGEF18, ARID1B, ARL14EP,
ARL3, ARMH3, ASAH2, ASB13, ASCC1, ATF7IP, ATMIN, ATP10D, ATP5MK, ATXN2L, B3GAT1, BBX, BEND7, BLOC1S2, BLTP2, BLTP3A, BLVRA, BMP7, BMPR1A, BOC, BORCS7, BRSK1, BTAF1, BTG2, BTRC,
CAMK2D, CAMK2G, CCND1, CCSAP, CCSER2, CDHR1, CDS2, CELF1, CEP120, CEP164, CGGBP1, CHLSN, CHUK, CLPB, CMC2, CNOT1, CNOT7, COMMD3-BMI1, COPB1, COQ8B, COX15, CPNE5, CPNE8, CREB5, CRELD1,
CRKL, CRLS1, CUEDC2, CUL7, CUTC, CWF19L1, DAB2IP, DCAF7, DCTD, DCTN5, DDX20, DLG5, DMRTA2, DNAJC13, DNAJC9, DNMBP, DPCD, DYNC1LI2, ECHDC1, EGFR, EIF3M, EIF4A1, ELOVL6, ENTPD1, ENTPD7,
ERC1, ETF1, EXOC6, EXOSC1, FAM107B, FAM120A, FAM149B1, FARP2, FASN, FAT3, FBXL20, FBXW4, FDFT1, FGD4, FGFBP3, FJX1, FLNA, FLNB, FRA10AC1, FRAS1, FREM2, FTO, FXR2, FXYD6-FXYD2, GAN,
GANAB, GAS7, GHITM, GLO1, GOLGA4, GOLT1A, GPS1, GRID1, GRWD1, HACD2, HEATR5B, HECTD2, HELLS, HELZ, HIF1AN, HINT3, HLA-A, HLA-C, HMG20B, HMGXB3, HNRNPM, HNRNPR, HPS1, HPS6, HSBP1,
HYOU1, IDE, IL6ST, INPPL1, IP6K2, ITPR3, JAM3, KALRN, KAT6B, KAZALD1, KCNMA1, KIF11, KLHL11, KRABD2, LAMA2, LAMTOR1, LARS1, LCOR, LDB2, LIN7C, LOC112694756, LUC7L3, LYPLA2, LZTS2, MACROH2A2,
MAF, MAGI1, MAPK8IP3, MAPK9, MARCHF5, MED25, MEF2C, MEGF8, METTL14, MICU1, MINDY3, MINPP1, MMS19, MOCS2, MORN4, MRNIP, MRPL43, MSN, MTMR2, MYH10, NANOS2, NCAM1, NDRG4, NDST1, NDST2,
NDUFB8, NFKB2, NHSL1, NIM1K, NISCH, NLK, NOC3L, NOLC1, NPLOC4, NPM3, NRDC, NT5C2, NT5DC2, NUDT3, NUFIP2, NUP188, OGA, ORC3, P4HB, PAFAH1B1, PAICS, PAIP1, PAQR8, PARP8, PCED1A,
PCGF5, PCGF6, PCNX1, PCYT1A, PDCD11, PFKFB4, PGAM4, PHB2, PHF14, PI4K2A, PIK3C2A, PKIB, PLAC9, PLAU, PLCE1, PNISR, POGLUT3, POLDIP2, POLL, PPIC, PPM1K, PPM1L, PPP1R3B, PPP1R3C, PPP2R1A,
PPP3CB, PPP6R1, PPRC1, PPT1, PRNP, PRXL2A, PTAR1, PTCHD4, PTGES2, PTGS1, PTPRA, PTPRG, RAB34, RABGGTB, RBM38, RFNG, RGL4, RNF138, RNF213, RPAP3, RPL13A, RPS24, RPS6KA2, RRP12, RSPRY1,
RTL8C, RUFY1, SALL1, SAMD8, SBK1, SCD, SCO1, SEC23A, SEC24C, SEC24D, SEC31A, SEMA3E, SEMA4G, SEMA5A, SERINC1, SFTPA2, SFXN2, SFXN3, SH2D3C, SH3PXD2A, SHISA5, SHLD2, SIAE, SIK3, SIRPA,
SLC25A15, SLC25A23, SLC25A28, SLC35A5, SLC68A1, SLIT3, SLK, SLMAP, SMARCA5, SMIM44, SNX4, SPECC1, SPTAN1, SPTBN1, SRCAP, SRFBP1, SS18, ST8SIA1, STK25, STT3A, SUPT6H, SZT2, TAC4, TAF8, TARS1,
TASOR2, TBC1D12, TCTN3, TENM3, TFG, THYN1, TIMP2, TMEM106B, TMEM132B, TMEM181, TMEM245, TMEM254, TMTC1, TNFAIP3, TNK2, TNKS, TNKS2, TNRC18, TNRC6A, TP53, TRAF4, TRIM35, TRIM8, TSPAN11, TSPAN14,
TSPAN5, TTC1, TTLL4, TUFM, TWNK, TWSG1, TXLNB, UBA2, UBE2L6, UBTD1, UQCRC1, UROD, USP22, USP54, UST, UTRN, VCAN, WAPL, WBP1L, WDFY3, WDR48, WDR6, XPO5, XPO6, XXYLT1,
ZBED6, ZBTB20, ZBTB35, ZC3H11A, ZC3H4, ZCCHC24, ZDHHC16, ZDHHC23, ZEB1, ZFTA, ZFYVE27, ZKSCAN1, ZKSCAN2, ZMIZ1, ZNF302, ZNF503, ZNF558, ZNF608, ZNF768, ZSWIM8, ZYX

Gene set: GSE249544,GSE249637 9 V 7 TEMOZOLOMIDE HUMAN
Study: GSE249544, GSE249637
